# Abiraterone acetate_SNU-1

Organism: Homo sapiens
Source: Harmonizome dataset Tahoe Therapeutics Tahoe 100M Perturbation Atlas
Set type: drug perturbation
Association: gene-drug perturbation associations by differential expression of gene following drug perturbation
Measurement: gene expression by RNA-seq

Abiraterone acetate perturbation in SNU-1 cell line (Tahoe Therapeutics)

Increased expression (100):
- EEF2 (eukaryotic translation elongation factor 2)
- ERO1A (endoplasmic reticulum oxidoreductase 1 alpha)
- VCL (vinculin)
- HSPA5 (heat shock protein family A (Hsp70) member 5)
- LOC112694756 (uncharaterized LOC112694756)
- GNPDA1 (glucosamine-6-phosphate deaminase 1)
- SSBP2 (single stranded DNA binding protein 2)
- FOXP1 (forkhead box P1)
- SRRM2 (serine/arginine repetitive matrix 2)
- CALR (calreticulin)
- RBPJ (recombination signal binding protein for immunoglobulin kappa J region)
- HNRNPU (heterogeneous nuclear ribonucleoprotein U)
- B3GALT1 (beta-1,3-galactosyltransferase 1)
- HSPD1 (heat shock protein family D (Hsp60) member 1)
- HSP90AB1 (heat shock protein 90 alpha family class B member 1)
- ACTG1 (actin gamma 1)
- PABPC1 (poly(A) binding protein cytoplasmic 1)
- ENO2 (enolase 2)
- CPED1 (cadherin like and PC-esterase domain containing 1)
- LPP (LIM domain containing preferred translocation partner in lipoma)
- HSP90B1 (heat shock protein 90 beta family member 1)
- HDLBP (high density lipoprotein binding protein)
- PPP1R15A (protein phosphatase 1 regulatory subunit 15A)
- KDM3A (lysine demethylase 3A)
- EIF4H (eukaryotic translation initiation factor 4H)
- CSDE1 (cold shock domain containing E1)
- PER1 (period circadian regulator 1)
- ELOVL5 (ELOVL fatty acid elongase 5)
- FBLN2 (fibulin 2)
- SEMA3A (semaphorin 3A)
- SLC1A3 (solute carrier family 1 member 3)
- MATR3 (matrin 3)
- HNRNPA1 (heterogeneous nuclear ribonucleoprotein A1)
- SCD (stearoyl-CoA desaturase)
- LOXL3 (lysyl oxidase like 3)
- AMOTL2 (angiomotin like 2)
- SF3B1 (splicing factor 3b subunit 1)
- DDIT4 (DNA damage inducible transcript 4)
- NUP58 (nucleoporin 58)
- PLXNA1 (plexin A1)
- RPL35A (ribosomal protein L35a)
- ZMIZ1 (zinc finger MIZ-type containing 1)
- PRRC2A (proline rich coiled-coil 2A)
- GNAS (GNAS complex locus)
- HLA-C (major histocompatibility complex, class I, C)
- PCBP2 (poly(rC) binding protein 2)
- NFKB2 (nuclear factor kappa B subunit 2)
- RBM8A (RNA binding motif protein 8A)
- UNC13A (unc-13 homolog A)
- RSRC2 (arginine and serine rich coiled-coil 2)
- FASN (fatty acid synthase)
- SYNCRIP (synaptotagmin binding cytoplasmic RNA interacting protein)
- SLC25A6 (solute carrier family 25 member 6)
- OAZ1 (ornithine decarboxylase antizyme 1)
- PDE4B (phosphodiesterase 4B)
- MSI2 (musashi RNA binding protein 2)
- PDIA3 (protein disulfide isomerase family A member 3)
- HNRNPH1 (heterogeneous nuclear ribonucleoprotein H1)
- RBMS3 (RNA binding motif single stranded interacting protein 3)
- DDX5 (DEAD-box helicase 5)
- TMSB10 (thymosin beta 10)
- KMT2E (lysine methyltransferase 2E (inactive))
- CAMKMT (calmodulin-lysine N-methyltransferase)
- PLEKHA4 (pleckstrin homology domain containing A4)
- RNF213 (ring finger protein 213)
- NFAT5 (nuclear factor of activated T cells 5)
- WDR45B (WD repeat domain 45B)
- NEBL (nebulette)
- ACACA (acetyl-CoA carboxylase alpha)
- TCF7L2 (transcription factor 7 like 2)
- INPP4B (inositol polyphosphate-4-phosphatase type II B)
- ECT2 (epithelial cell transforming 2)
- PTTG1IP (PTTG1 interacting protein)
- PFN1 (profilin 1)
- MLEC (malectin)
- CNOT1 (CCR4-NOT transcription complex subunit 1)
- TPI1 (triosephosphate isomerase 1)
- RPL3 (ribosomal protein L3)
- SMG7 (SMG7 nonsense mediated mRNA decay factor)
- GCNT1 (glucosaminyl (N-acetyl) transferase 1)
- NUMA1 (nuclear mitotic apparatus protein 1)
- ANKRD11 (ankyrin repeat domain 11)
- DIAPH2 (diaphanous related formin 2)
- TUBB (tubulin beta class I)
- HNRNPA2B1 (heterogeneous nuclear ribonucleoprotein A2/B1)
- EIF4A1 (eukaryotic translation initiation factor 4A1)
- CYP51A1 (cytochrome P450 family 51 subfamily A member 1)
- EBNA1BP2 (EBNA1 binding protein 2)
- SAFB2 (scaffold attachment factor B2)
- PDIA6 (protein disulfide isomerase family A member 6)
- RPS4Y1 (ribosomal protein S4 Y-linked 1)
- TMSB4X (thymosin beta 4 X-linked)
- FAT1 (FAT atypical cadherin 1)
- MYO5C (myosin VC)
- RPL23 (ribosomal protein L23)
- HELZ (helicase with zinc finger)
- MKLN1 (muskelin 1)
- GSE1 (Gse1 coiled-coil protein)
- PTPRN2 (protein tyrosine phosphatase receptor type N2)
- FLNA (filamin A)

Decreased expression (100):
GAPDH PDE4D PTMA ADAM10 RPS6 RPS2 NCEH1 TXNRD1 CD55 FLNB USP34 NPM1 BMP2K TMEM65 JMJD1C EXT1 ATP9B SQSTM1 SETD5 IBTK RPL26 RTN4 CCND1 GBE1 SPATS2L
TEAD1 IFI16 SPRY1 RAB27B TCF12 ZNF217 MAPK8 ZCCHC7 RPL7A SLC9D1 S100A6 MAP4 SBF2 RPL9 CAMTA1 AHI1 ANXA1 DUSP4 NIPBL DENND4A DSCAM TRIM24 ITFG1 SOS1 NKTR
ANO6 FNIP1 HIVEP2 GOLGA4 MAP3K14 BACH2 RB1CC1 GOLGB1 NBEAL1 SHTN1 TFDP2 SPTAN1 SMYD3 VTI1A TASOR2 METTL15 MYCBP2 TBL1XR1 VMP1 FER ITGB1 PRELID2 H1-4 RPS23 SCFD1
HERC4 GPHN S100A10 CDK13 CLTC RASAL2 RPS15 CLIC4 SLC38A2 BRD10 ZNF608 AHNAK ACBD3 AKAP9 PHF20 EVI5 RFX7 ANKRD12 NCKAP1 ERC1 UBC RPL36A CDC42BPA COPB1 SOX6
